Gene list: CPC017 HEPG2 6H-piperacetazine-10.0
Species: Homo sapiens
Database: Enrichr library LINCS L1000 Chem Pert
Set type: genes differentially expressed after treatment with a drug or compound
Resource: https://clue.io/

Up-regulated or higher (83):
- ABCG1 (ATP binding cassette subfamily G member 1)
- AFF1 (ALF transcription elongation factor 1)
- AKAP13 (A-kinase anchoring protein 13)
- ALDH9A1 (aldehyde dehydrogenase 9 family member A1)
- ALDOA (aldolase, fructose-bisphosphate A)
- ANAPC5 (anaphase promoting complex subunit 5)
- ANK1 (ankyrin 1)
- APBA1 (amyloid beta precursor protein binding family A member 1)
- APOOL (apolipoprotein O like)
- ARIH1 (ariadne RBR E3 ubiquitin protein ligase 1)
- ASB4 (ankyrin repeat and SOCS box containing 4)
- ASB8 (ankyrin repeat and SOCS box containing 8)
- ASRGL1 (asparaginase and isoaspartyl peptidase 1)
- BEX4 (brain expressed X-linked 4)
- BTF3P11 (basic transcription factor 3 pseudogene 11)
- CASP1 (caspase 1)
- CCNB1 (cyclin B1)
- CCND1 (cyclin D1)
- CDC42BPA (CDC42 binding protein kinase alpha)
- CLEC16A (C-type lectin domain containing 16A)
- CLEC1B (C-type lectin domain family 1 member B)
- CMPK1 (cytidine/uridine monophosphate kinase 1)
- COCH (cochlin)
- CYP51A1 (cytochrome P450 family 51 subfamily A member 1)
- DDX27 (DEAD-box helicase 27)
- DDX47 (DEAD-box helicase 47)
- DMWD (DM1 locus, WD repeat containing)
- DTNA (dystrobrevin alpha)
- EPS8 (EGFR pathway substrate 8, signaling adaptor)
- ESR1 (estrogen receptor 1)
- EXT1 (exostosin glycosyltransferase 1)
- FBXO9 (F-box protein 9)
- GOLGA2 (golgin A2)
- GPRASP3 (G protein-coupled receptor associated sorting protein family member 3)
- H2BC8 (H2B clustered histone 8)
- HAVCR1 (hepatitis A virus cellular receptor 1)
- HLTF (helicase like transcription factor)
- HNRNPH2 (heterogeneous nuclear ribonucleoprotein H2)
- HTR3A (5-hydroxytryptamine receptor 3A)
- IGKC (immunoglobulin kappa constant)
- IL13RA1 (interleukin 13 receptor subunit alpha 1)
- IL17RC (interleukin 17 receptor C)
- ITCH (itchy E3 ubiquitin protein ligase)
- KLK5 (kallikrein related peptidase 5)
- LIMCH1 (LIM and calponin homology domains 1)
- LOX (lysyl oxidase)
- LSM14A (LSM14A mRNA processing body assembly factor)
- MAB21L1 (mab-21 like 1)
- MAP2K4 (mitogen-activated protein kinase kinase 4)
- MEST (mesoderm specific transcript)
- MTNR1B (melatonin receptor 1B)
- MVB12B (multivesicular body subunit 12B)
- NEU2 (neuraminidase 2)
- NPBWR2 (neuropeptides B and W receptor 2)
- NR2E3 (nuclear receptor subfamily 2 group E member 3)
- NSUN6 (NOP2/Sun RNA methyltransferase 6)
- OR10J1 (olfactory receptor family 10 subfamily J member 1)
- PMP22 (peripheral myelin protein 22)
- PMS2P3 (PMS1 homolog 2, mismatch repair system component pseudogene 3)
- PRG4 (proteoglycan 4)
- PRKCI (protein kinase C iota)
- PSMA7 (proteasome 20S subunit alpha 7)
- PTPN14 (protein tyrosine phosphatase non-receptor type 14)
- PTPRO (protein tyrosine phosphatase receptor type O)
- PVALB (parvalbumin)
- PYGL (glycogen phosphorylase L)
- RAB3GAP2 (RAB3 GTPase activating non-catalytic protein subunit 2)
- RALA (RAS like proto-oncogene A)
- RGS2 (regulator of G protein signaling 2)
- SAP30 (Sin3A associated protein 30)
- SASH3 (SAM and SH3 domain containing 3)
- SEC23A (SEC23 homolog A, COPII component)
- STAU1 (staufen double-stranded RNA binding protein 1)
- STK38 (serine/threonine kinase 38)
- TEAD3 (TEA domain transcription factor 3)
- TF (transferrin)
- TMEM109 (transmembrane protein 109)
- TRIO (trio Rho guanine nucleotide exchange factor)
- TSNAXIP1 (translin associated factor X interacting protein 1)
- WWC2 (WW and C2 domain containing 2)
- YWHAB (tyrosine 3-monooxygenase/tryptophan 5-monooxygenase activation protein beta)
- ZNF10 (zinc finger protein 10)
- ZNF232 (zinc finger protein 232)

Down-regulated or lower (61):
CALY, ZNHIT2, ZSCAN12, ZNF783, PLP1, ZNHIT3, IGHM, PLS3, AKT3, WASHC3, KCNMA1, SIKE1, ASPN, CCKAR, GOSR1, BCR, PLXNA1, NCKAP1, ZSCAN16, SLC22A1, AP3S2, ANKRD49, ADM, ACOX1, SPAG7,
SRPK3, SLC38A6, BFSP1, H3C11, MPZL1, ZNF787, ZNF79, CSHL1, ZSCAN5A, RFPL2, CSGALNACT2, ZNF821, IFNA2, RAB11B, CRBN, FAM222B, UBE3C, ZYX, PTPN21, CAPN10, CPNE6, COPS8, ATP5MJ, FPGS, NQO2,
BAD, ZWILCH, ZNHIT6, RIMS2, GOSR2, ARIH1, PTPRF, ISG20, BBIP1, EML3, HFE
